Gene list: CRCGN015_MCF10A.TP53.M_24H:J02
Species: Homo sapiens
Database: Harmonizome dataset Carcinogenome Chemical Perturbation Carcinogenicity Signatures
Description: hydrazobenzene 33.99 um perturbation at 24 h in MCF10A.TP53.M (Carcinogenome)
Set type: small molecule perturbation
Association: gene-small molecule perturbation associations by differential expression of gene following small molecule perturbation
Measurement: gene expression by L1000 assay

Increased expression (39):
HSD17B11, SPAG4, CASP2, CNPY3, PDLIM1, DUSP11, CNRIP1, CARMIL1, LYN, HLA-DRA, NVL, GPATCH8, SSR3, SGCB, IQGAP1, GADD45A, CCNA1, TOMM34, CDKAL1, MDM4, RNF103-CHMP3, PTPRK, CNGA3, FSD1, SYTL3,
CHP2, NUAK1, AURKB, ABL1, TMEM131, MTA2, CCDC85B, TGFB3, TSHB, TMEM209, OVGP1, COMP, ST7L, EFCC1

Decreased expression (24):
DECR1 CHIC2 CD81 DSG2 SCYL3 HMG20B RNF167 TSPAN4 SGK1 NSDHL UQCR10 HYAL2 ACAA1 PIK3R4 IFRD2 CETN2 ATP6AP1 BASP1 INTS6 NDUFAF1 C2CD5 LTBR ANKRD10 HAUS7
